# Palmatine (chloride)_SNU-423

Organism: Homo sapiens
Source: Harmonizome dataset Tahoe Therapeutics Tahoe 100M Perturbation Atlas
Set type: drug perturbation
Association: gene-drug perturbation associations by differential expression of gene following drug perturbation
Measurement: gene expression by RNA-seq

Palmatine (chloride) perturbation in SNU-423 cell line (Tahoe Therapeutics)

Increased expression (100):
- DCBLD2 (discoidin, CUB and LCCL domain containing 2)
- MYH9 (myosin heavy chain 9)
- BICC1 (BicC family RNA binding protein 1)
- SMAD3 (SMAD family member 3)
- IGFN1 (immunoglobulin like and fibronectin type III domain containing 1)
- HDAC9 (histone deacetylase 9)
- PLOD2 (procollagen-lysine,2-oxoglutarate 5-dioxygenase 2)
- ANXA2 (annexin A2)
- SPTBN1 (spectrin beta, non-erythrocytic 1)
- EXT1 (exostosin glycosyltransferase 1)
- HSP90AB1 (heat shock protein 90 alpha family class B member 1)
- SQSTM1 (sequestosome 1)
- INTS6 (integrator complex subunit 6)
- ATXN1 (ataxin 1)
- RPS8 (ribosomal protein S8)
- FN1 (fibronectin 1)
- RPS2 (ribosomal protein S2)
- EEF1A1 (eukaryotic translation elongation factor 1 alpha 1)
- APLP2 (amyloid beta precursor like protein 2)
- VCL (vinculin)
- HNRNPA2B1 (heterogeneous nuclear ribonucleoprotein A2/B1)
- FLNA (filamin A)
- HIVEP2 (HIVEP zinc finger 2)
- COL6A3 (collagen type VI alpha 3 chain)
- AHNAK (AHNAK nucleoprotein)
- TBC1D8 (TBC1 domain family member 8)
- GLIS3 (GLIS family zinc finger 3)
- EEF1G (eukaryotic translation elongation factor 1 gamma)
- APP (amyloid beta precursor protein)
- ITGB1 (integrin subunit beta 1)
- CANX (calnexin)
- FAM20C (FAM20C golgi associated secretory pathway kinase)
- PPFIBP1 (PPFIB scaffold protein 1)
- RPS3 (ribosomal protein S3)
- ASPH (aspartate beta-hydroxylase)
- CEP250 (centrosomal protein 250)
- RPL31 (ribosomal protein L31)
- SVIL (supervillin)
- HSP90B1 (heat shock protein 90 beta family member 1)
- ABL2 (ABL proto-oncogene 2, non-receptor tyrosine kinase)
- RPS29 (ribosomal protein S29)
- RPL37A (ribosomal protein L37a)
- OGA (O-GlcNAcase)
- DYNC1H1 (dynein cytoplasmic 1 heavy chain 1)
- MLPH (melanophilin)
- TGM2 (transglutaminase 2)
- SEPTIN9 (septin 9)
- CRIM1 (cysteine rich transmembrane BMP regulator 1)
- SPTAN1 (spectrin alpha, non-erythrocytic 1)
- MACF1 (microtubule actin crosslinking factor 1)
- PALM2AKAP2 (PALM2 and AKAP2 fusion)
- LAMC1 (laminin subunit gamma 1)
- NCOA7 (nuclear receptor coactivator 7)
- RPS25 (ribosomal protein S25)
- SMYD3 (SET and MYND domain containing 3)
- RPL7 (ribosomal protein L7)
- AHR (aryl hydrocarbon receptor)
- EEF2 (eukaryotic translation elongation factor 2)
- ITGA2 (integrin subunit alpha 2)
- RPS12 (ribosomal protein S12)
- HUWE1 (HECT, UBA and WWE domain containing E3 ubiquitin protein ligase 1)
- THBS1 (thrombospondin 1)
- BTAF1 (B-TFIID TATA-box binding protein associated factor 1)
- GFPT2 (glutamine--fructose-6-phosphate transaminase 2)
- VMP1 (vacuole membrane protein 1)
- MICAL2 (microtubule associated monooxygenase, calponin and LIM domain containing 2)
- MCL1 (MCL1 apoptosis regulator, BCL2 family member)
- ZNF608 (zinc finger protein 608)
- USP9X (ubiquitin specific peptidase 9 X-linked)
- SH3BP4 (SH3 domain binding protein 4)
- MYO10 (myosin X)
- HSPA8 (heat shock protein family A (Hsp70) member 8)
- BNIP3L (BCL2 interacting protein 3 like)
- PPARD (peroxisome proliferator activated receptor delta)
- RPS27 (ribosomal protein S27)
- PPP1R15A (protein phosphatase 1 regulatory subunit 15A)
- RPL13A (ribosomal protein L13a)
- DDX3X (DEAD-box helicase 3 X-linked)
- YWHAE (tyrosine 3-monooxygenase/tryptophan 5-monooxygenase activation protein epsilon)
- NFE2L1 (NFE2 like bZIP transcription factor 1)
- RPLP1 (ribosomal protein lateral stalk subunit P1)
- BPTF (bromodomain PHD finger transcription factor)
- CLTC (clathrin heavy chain)
- PPP1R10 (protein phosphatase 1 regulatory subunit 10)
- WWTR1 (WW domain containing transcription regulator 1)
- MBNL2 (muscleblind like splicing regulator 2)
- SHB (SH2 domain containing adaptor protein B)
- RPS27A (ribosomal protein S27a)
- DCBLD1 (discoidin, CUB and LCCL domain containing 1)
- AP2B1 (adaptor related protein complex 2 subunit beta 1)
- MGAT5 (alpha-1,6-mannosylglycoprotein 6-beta-N-acetylglucosaminyltransferase)
- THBS2 (thrombospondin 2)
- RPL39 (ribosomal protein L39)
- CPEB4 (cytoplasmic polyadenylation element binding protein 4)
- GOLGB1 (golgin B1)
- PRELID2 (PRELI domain containing 2)
- SFTPA2 (surfactant protein A2)
- ZDHHC14 (zDHHC palmitoyltransferase 14)
- LDHA (lactate dehydrogenase A)
- TBL1XR1 (TBL1X/Y related 1)

Decreased expression (100):
- VIM (vimentin)
- TMSB10 (thymosin beta 10)
- FRMD4A (FERM domain containing 4A)
- MARCKS (myristoylated alanine rich protein kinase C substrate)
- NAMPT (nicotinamide phosphoribosyltransferase)
- AKAP12 (A-kinase anchoring protein 12)
- SPARC (secreted protein acidic and cysteine rich)
- UGCG (UDP-glucose ceramide glucosyltransferase)
- ZFP36L1 (ZFP36 like 1 zinc finger CCCH-type)
- EGR1 (early growth response 1)
- IGFBP3 (insulin like growth factor binding protein 3)
- ZMYND8 (zinc finger MYND-type containing 8)
- IER3 (immediate early response 3)
- PLIN2 (perilipin 2)
- PAPPA (pappalysin 1)
- NDRG1 (N-myc downstream regulated 1)
- CADM1 (cell adhesion molecule 1)
- TMSB4X (thymosin beta 4 X-linked)
- CTSD (cathepsin D)
- CD44 (CD44 molecule (IN blood group))
- ADM (adrenomedullin)
- ARFGAP3 (ARF GTPase activating protein 3)
- GRIN2A (glutamate ionotropic receptor NMDA type subunit 2A)
- ELL2 (elongation factor for RNA polymerase II 2)
- INHBA (inhibin subunit beta A)
- GNAS (GNAS complex locus)
- AKT3 (AKT serine/threonine kinase 3)
- UBE2E2 (ubiquitin conjugating enzyme E2 E2)
- FTH1 (ferritin heavy chain 1)
- MMP12 (matrix metallopeptidase 12)
- DIAPH2 (diaphanous related formin 2)
- HMGA1 (high mobility group AT-hook 1)
- FTL (ferritin light chain)
- PNRC1 (proline rich nuclear receptor coactivator 1)
- CDH13 (cadherin 13)
- SFRP1 (secreted frizzled related protein 1)
- CITED2 (Cbp/p300 interacting transactivator with ED-rich tail 2)
- RPS21 (ribosomal protein S21)
- BASP1 (brain abundant membrane attached signal protein 1)
- ATP13A3 (ATPase 13A3)
- HLA-B (major histocompatibility complex, class I, B)
- PHLDA1 (pleckstrin homology like domain family A member 1)
- ATRX (ATRX chromatin remodeler)
- RAI14 (retinoic acid induced 14)
- RND3 (Rho family GTPase 3)
- BTG1 (BTG anti-proliferation factor 1)
- BNC2 (basonuclin zinc finger protein 2)
- STC1 (stanniocalcin 1)
- SERPINE1 (serpin family E member 1)
- SLC38A1 (solute carrier family 38 member 1)
- CXCL8 (C-X-C motif chemokine ligand 8)
- MT1X (metallothionein 1X)
- VEGFA (vascular endothelial growth factor A)
- ARL4C (ARF like GTPase 4C)
- FRMPD4 (FERM and PDZ domain containing 4)
- C3 (complement C3)
- ABCA1 (ATP binding cassette subfamily A member 1)
- CLMP (CXADR like cell adhesion molecule)
- IQCJ-SCHIP1 (IQCJ-SCHIP1 readthrough)
- AFF3 (ALF transcription elongation factor 3)
- XIAP (X-linked inhibitor of apoptosis)
- CBX3 (chromobox 3)
- NRN1 (neuritin 1)
- LSAMP (limbic system associated membrane protein)
- COL1A1 (collagen type I alpha 1 chain)
- INSIG1 (insulin induced gene 1)
- LOX (lysyl oxidase)
- SNX9 (sorting nexin 9)
- RAB7A (RAB7A, member RAS oncogene family)
- ANKRD12 (ankyrin repeat domain 12)
- CD63 (CD63 molecule)
- MXI1 (MAX interactor 1, dimerization protein)
- ABI3BP (ABI family member 3 binding protein)
- ARPC2 (actin related protein 2/3 complex subunit 2)
- RPS24 (ribosomal protein S24)
- PTPN12 (protein tyrosine phosphatase non-receptor type 12)
- RBPJ (recombination signal binding protein for immunoglobulin kappa J region)
- MIDN (midnolin)
- RBMS3 (RNA binding motif single stranded interacting protein 3)
- DEK (DEK proto-oncogene)
- ADAM12 (ADAM metallopeptidase domain 12)
- SCD (stearoyl-CoA desaturase)
- SOX4 (SRY-box transcription factor 4)
- PFN1 (profilin 1)
- EIF4A1 (eukaryotic translation initiation factor 4A1)
- ASTN2 (astrotactin 2)
- SOX5 (SRY-box transcription factor 5)
- NUCKS1 (nuclear casein kinase and cyclin dependent kinase substrate 1)
- P4HA2 (prolyl 4-hydroxylase subunit alpha 2)
- TPT1 (tumor protein, translationally-controlled 1)
- PDE10A (phosphodiesterase 10A)
- IL6 (interleukin 6)
- PHF21A (PHD finger protein 21A)
- TRIO (trio Rho guanine nucleotide exchange factor)
- GNB1 (G protein subunit beta 1)
- TIMP1 (TIMP metallopeptidase inhibitor 1)
- JUN (Jun proto-oncogene, AP-1 transcription factor subunit)
- MAP1B (microtubule associated protein 1B)
- ERGIC1 (endoplasmic reticulum-golgi intermediate compartment 1)
- COL6A2 (collagen type VI alpha 2 chain)
